# A549 ROXADUSTAT 1ΜM 24H

Organism: Homo sapiens
Source: Enrichr library Sciplex Drug Perturbation Signatures 2025
Set type: genes differentially expressed after treatment with a drug or compound
Resource: https://jaspar.elixir.no/

Up-regulated or higher (500):
ARFGAP3, NUP107, EGFR, ZBTB5, ABHD12, MYO1E, PTPN4, USP33, ACTR10, S100A10, CBX1, NKTR, PPP1R12A, VARS1, NADK, SLCO3A1, FAM174C, GPX2, EHMT1, KIRREL1, ZMYM4, HNRNPUL1, GPR137, SPATS2, CDR2,
NUSAP1, ZBTB20, INTS7, VTI1A, SMARCC2, HIF1A, ENO1, SCRN1, AOPEP, NARS1, TMBIM6, MAML3, RNF10, PTMS, S100PBP, KRT18, PDK4, TBCA, CCT4, PTGES3, ATF7IP2, NEDD4, ARPC5L, PTBP3, RNF168,
NONO, GPHN, HACD3, MYOF, RABGAP1L, ABCC2, MRPL20, MFF, RPL11, RTN4RL2, CPEB2, TADA2A, CCND3, TRAPPC9, CALR, SYT1, ADCY9, KRT19, SUPT6H, FKBP3, SERPINA2, SETD5, TWIST2, ZNF609, SMG6,
GAPDH, OSBPL3, RALGAPA1, DLG1, PHF3, VPS4B, PSMC4, CYRIB, SPIDR, TM7SF3, SPC24, BBX, HLA-A, ARHGAP11B, RHOG, TIMP1, ITPK1, GMPS, UTRN, SMARCA1, PON2, DDX6, EPHX1, PHF12, TFDP2,
IGFBP4, RAPGEF1, HSP90AB1, GCLM, DENND5A, MRPS16, KIAA1217, BHLHE40, MYH9, CDC42BPB, RPL39, CHFR, ZNF567, MGAT5, FBXO36, EPB41L4A, CYTH3, IRAK1, NSD3, NUP160, DYNLL2, FAM120C, UBTD2, CCNY, SPTAN1,
TPM2, CELSR1, COX7A2L, NDUFS5, ZMAT4, GCNT2, PRKCA, TNS4, ABCB8, CAPNS1, TXNRD1, TMCO1, UBN2, IDH3B, PIK3CB, UBE2Z, PTBP2, RC3H2, PPP2R5E, MYO19, GLMN, MAP3K14, UHRF2, CNNM1, RALY,
RAD18, EIPR1, SLC29A4, ANKS1B, EGLN1, H1-3, TBC1D5, AKR1C1, NSD2, BICDL1, AKR1B1, FOXM1, TAOK1, MELK, PRKCI, EXTL3, MGST1, TTF2, ZC3H14, COX5B, NRP2, SLC41A2, DOCK10, TANGO6, PRKAR1A,
ERMP1, GPC6, UBL4A, ABR, NUP133, G6PC3, ATL2, SEC24C, TMEM184A, SOX9, KDELR1, KIF2A, GABRB3, EML2, LARP4, RTF1, JARID2, CNTROB, GDE1, ARHGAP35, MSL1, CLU, MIA3, ASPH, MARK3,
UBE2H, NEDD4L, ITGB5, PARD3, TMX4, FBXO21, SNRPD2, WT1, EXOC4, ENAH, GGH, CENPP, OSBP, ATXN10, EIF3I, NPAS2, MBD4, NUFIP2, PCYOX1, SAMD1, TRA2A, GIPC1, PTPRS, UBE3D, AUTS2,
BCAT2, FNDC3B, SNX6, CD81, COP1, NLRP2, STIL, DAG1, MTBP, NCOA3, AKR1B10, CTCF, SNX25, SRPK2, PLCXD3, PLEKHH2, CD58, TMEM123, KTN1, NCKAP5L, UNC13A, RNF213, TNFRSF1A, NAMPT, AHCTF1,
COL5A2, LONRF2, ZMYND11, MED13, SLC35A3, TSPAN15, CACNA2D1, CYB5B, AATF, LONP1, ATP6AP1, CNNM2, RC3H1, MAP4, KRT8, KANSL1, PRRC2C, NFIA, DNAJA3, UGDH, SMARCC1, SMC5, RHOBTB1, TUBGCP5, NDEL1,
NUCB1, GCLC, PDE8B, ELF3, RNASE12, SNX13, ZFHX3, ZNF16, FUBP3, WASL, DNAJC22, VTI1B, ZNF827, EIF3M, HDAC8, MAML2, ATRAID, PDZD8, PDZD2, AGR2, NUDC, ASCC3, HNF1A, NDRG3, LRRFIP1,
TAPBP, CASD1, TCF20, SERPINE1, RPGRIP1L, ERC1, CUX1, THRAP3, RRP1B, TMCC1, DYNC1H1, GRIPAP1, RHBDD3, CRK, CENPA, FAT3, ZCCHC14, CENPK, DDX17, EIF2AK2, TSG101, MIS18BP1, SQSTM1, ASTN2, CDC42EP3,
PFN1, FGD6, MEIS2, CGGBP1, RABGAP1, PRKD1, ACACA, ATAD2, ITPA, PTPN11, ARHGAP32, AUP1, DDX1, PSPH, TMEM41B, PDE4B, ZBTB44, CEP112, GOSR1, SCAMP3, MYL6, ALDH3A1, PEAK1, TMEM168, MBTD1,
CXXC1, MBNL1, RYK, CREM, DPYSL2, AKR1C3, DST, ARPC3, CSNK2A2, SURF4, NT5C3A, CHMP2A, ALDH1A1, NFATC2IP, TCAF1, EPAS1, RASA2, CPNE4, IARS1, SIPA1L1, TLE1, PDS5A, CLPTM1, S100A4, CDKAL1,
SREBF2, CD151, TAF15, RNASE3, PTPRM, UTP20, NRCAM, BRCA1, GPRC5A, COA1, ARHGAP12, IL1R1, GTF2F1, WASHC4, PTCD3, SHLD2, CLDN2, FBXW11, ZNF346, HECW1, TPM4, IFFO2, SLC11A2, PTEN, LRP10,
TBK1, THSD4, CHD3, SCAMP2, SAMD8, HIP1, CPAP, PUDP, PON3, JMJD1C, SF3B3, PALLD, PHF20L1, SIPA1L3, ATAD5, SLC39A6, CWF19L1, RPLP0, FTO, SESTD1, PPM1G, ATN1, BTN3A3, SMG7, CRTAP,
SLIT3, RBM47, ARHGAP18, TPP2, PLEKHA6, DTX2, PTPRK, MCM4, JAK2, MYADM, PROC, DEF8, RTN3, MUSK, DMXL2, KCTD1, RFWD3, RAB10, DTL, GSPT1, STXBP5, KIF1B, CYBC1, AKR1C2, ATP6V0A1,
FAM234A, SHLD1, CTSB, SCD, NMT1, PAFAH1B1, HECTD4, KLF5, SPECC1, PKM, BCLAF1, FERMT1, SYNE2, PCSK6, DHCR7, SEPTIN7, SETD3, S100A6, PUM3, GJD3, DOCK4, MSH3, ATE1, SEPTIN10, MSI2,
PCNX2, VEZT, ACOT7, IFNAR2, STAU2, YAP1, SQLE, HEATR5B, ANXA1, COX6A1, PLD3, EEF1B2, TM4SF1, NHSL1, FAM120A, METAP2, FBXL4, SPRYD7, CASP8AP2, TTC1, CDK13, TRAM1, DIAPH2, ILF2, ADPGK

Down-regulated or lower (500):
KIF13B, RPS2, PRKD2, MAP1B, APP, ANKS1A, CACNG8, MIPOL1, PLIN3, SEPTIN6, ROBO1, BLMH, ERC2, ENOSF1, SMIM14, EPS8, RPS16, NOL10, HNRNPU, SMCHD1, NSMCE2, CCNYL1, CSGALNACT1, VOPP1, CCDC91,
GOLGA4, RBBP6, VPS13B, ACTR3, CAMK2D, ADGRG6, C5, NSUN2, SUCLG2, PIK3C2A, RORA, CCNT2, VPS8, FGG, ZFP36L2, FBXO28, RPS3, SRRM2, LARGE1, EIF3A, RPL15, FRAS1, UBB, NRG1, TNRC18,
USP3, TASOR, SMURF2, PLA2G4A, MAP3K9, RAB11FIP1, RCOR1, PLPP1, PRKAR2A, USP32, CALD1, CCDC57, BRAF, CCND1, CCT3, MYH10, GALNT15, CDS2, SETD2, OLA1, VGLL4, FHIT, CAMKMT, DHX57, MORF4L1,
ELP4, TRIM27, EIF4G2, SP3, GBE1, KMT2A, USP8, SSH2, TTC28, RPS21, TNRC6B, ZSWIM6, KIF13A, LIMCH1, ZSWIM5, RAI1, RPN2, GRB10, EYA4, DAPK1, EHBP1, RPL7, NR3C1, LLGL2, NRF1,
USP47, RASSF3, POGZ, PCDHB16, TCP11L1, H2AZ2, SEC63, PLEKHA7, PSMF1, STX8, HDGF, TMOD3, ENSA, PHIP, AFF4, GPRIN3, RNF138, SFT2D2, CKAP5, RB1CC1, CEMIP2, FBXO17, EIF2S2, GNB2, AKAP13,
ELOF1, ATP2A2, BAIAP2L1, IGBP1, NUCKS1, PAN3, NCOR1, NAA50, RPS6KA3, SLC12A2, ITM2C, MLLT3, MON2, FLNA, RAB7A, PRMT7, SLC2A3, UBR5, FAF1, VDAC3, OGA, LIMS1, RPL8, ITSN1, MKI67,
TBC1D8, ACBD3, FAM222B, TANK, ST3GAL2, RPS5, THADA, R3HDM2, SLC22A23, PDE10A, MYO1D, BMPR1B, PATJ, PRKDC, WWP1, RUFY1, RPL30, TEAD1, NOSTRIN, P4HB, MACROH2A1, N4BP2L2, COL4A6, TMEM87A, ATP2B1,
HERC1, TOP2B, ABCC3, IQGAP1, RSF1, PUS7, CDKL5, FBXL2, MED13L, SEC24A, CRTC3, MYO18A, TFPI, ARIH1, TPI1, KIAA0319L, LARS2, RHPN2, MYO10, FBL, CENPF, KRT81, FBXL17, GFPT1, ABTB2,
TMTC2, RPL18, CAPN7, NT5C2, TSEN2, ECI1, PDIA5, CTDNEP1, SMG1, PDE4D, LMNA, RNF24, GPCPD1, NVL, USP25, LTAP1, RPS19, SLC38A2, FILIP1, ELP3, NFAT5, FOXP1, HIBCH, EXT1, FN1,
AFF1, VCP, RNF216, TRPM7, SLTM, API5, RPL13A, INPP4A, DCAF7, STK24, TCF7L2, ADD3, PRC1, HEATR1, PLEKHA5, CLASP2, RBFOX2, SKIL, PDE8A, SCN9A, NR6A1, FTL, APBB2, ASAP2, DROSHA,
PKN2, PKP4, YEATS2, KYNU, TRA2B, PCDH9, XRCC5, FLAD1, AHNAK2, ATXN2, PRAG1, CCAR1, LPP, RAB1A, OGDH, HNRNPC, LRRC28, NUDT19, RPS17, CUL1, ANKRD17, FZR1, XPNPEP3, TMEM181, SND1,
ATXN1, RPL29, ZFAND3, LARP1B, CTDSPL, EIF4B, NEBL, LCORL, PLS1, ARL5B, BPTF, IGF2BP2, FAR1, MLPH, LGR4, RAB28, ZNRF3, ITGB1, CEP290, SCAMP5, BABAM2, MTUS1, FAF2, BAZ2B, TFG,
ARL6IP6, SETDB1, SMAD3, RPS8, FAM107B, OPHN1, TNPO1, KHDC4, GLDC, LMAN1, PUM2, SLC22A3, PRR14L, C2CD3, ARHGAP26, MTCL1, MAP4K5, LUC7L3, MAPK1IP1L, MGST3, AGAP1, IER3, MUC5AC, ANTXR1, ZNF644,
WDR70, PDIA6, ATRX, LMTK2, TKT, IL15, HSPA9, USO1, PDE3A, CNTN1, NRP1, SLC12A6, ADNP2, PSD3, MRPS11, LPGAT1, EEIG1, GON4L, CTSD, SFPQ, QRICH1, SHTN1, BASP1, HDLBP, WDR43,
PRRC2B, RBPMS, FOXK1, TANC1, SCMH1, FBXO16, FLNB, PCM1, PDLIM5, TJP1, HACD2, NCOA2, RBMS2, CA12, ACTR2, FBXO42, STRN3, SCAF11, ITSN2, GCC2, TCF12, CCNJL, USP53, FAT1, FGB,
MBD5, RAB6A, EPB41L1, ITGA6, BTG1, PTP4A1, GRB2, SERF2, ASH1L, BLTP3B, EIF4G3, HSPD1, CAPZA1, SLC39A11, AKAP12, CTPS2, CRY1, EFNA5, GIGYF2, TPT1, RPL28, CARMIL1, EML4, TCF25, FBXO11,
RGS3, ARHGEF28, FCHSD2, WWTR1, CD109, SBNO1, DSPP, ACSL3, TET3, R3HDM1, SELENOI, PLCH1, DOCK5, RDX, SOX4, EP300, FANCL, DNAH14, RANBP17, UBAP2, PUM1, GLIS3, CHD4, TRIP12, TERF2,
QKI, SMC4, LRBA, ORAI2, MUC5B, MYO6, PIGN, BICC1, BMPR2, CNTNAP3, ABHD3, ATP5MC1, RACK1, MAP7, IRF3, SEPTIN9, DENND4C, ARFGEF1, ABCC4, TOP2A, ARID4B, FOXJ3, IGF2BP3, SLC2A13, THSD7A,
VRK3, ARL15, KATNIP, SPRED1, KRT7, TMEM65, RPL12, LRIF1, PLAUR, PAPPA, ZSWIM7, GATAD2B, TPD52, YTHDF3, RIN3, LAMB1, SAE1, LPAR1, MAGI3, PHACTR2, PPRC1, VIM, PPP6R3, TGFBR2, RMND5A,
ZCCHC10, TPR, RPS7, NLN, UBXN4, SRPK1, SFTPA2, ANKRD11, B4GALT1, NUBPL, ARID1B, STAU1, ARID2, RNF43, ZNF638, ECPAS, RPL37, ROCK2, NBEA, CNTNAP3B, HDGFL3, DCAF5, KHDRBS1, RUFY2, AKAP10
